Organism: Homo sapiens
Source: Enrichr library L1000 Kinase and GPCR Perturbations
Set type: genes differentially expressed after knockdown, knockout, mutation or overexpression of the named gene
Resource: https://clue.io/

Up-regulated or higher (300):
A4GALT, A4GNT, AAMP, ACKR4, ACSL4, ACVR1B, ACVRL1, ADCY1, ADCY10, ADGRV1, ADM2, AGBL3, ALMS1, ANGPT2, ANKRD46, APAF1, APOBR, APP, ARL14, ASCL3, ASMTL, ATP12A, ATP2B2, ATP2C1, ATRNL1,
AVPR1A, AVPR2, BAIAP3, BMP3, BPESC1, BRCA1, BTBD8, C11orf58, C2CD2, CA14, CADM3, CAMK2A, CCT8, CD207, CD84, CD93, CDK7, CEP135, CFAP46, CFAP68, CHD2, CHD4, CILK1, CITED1, CLASP2,
CLEC4A, CNIH3, COBL, COL14A1, COL8A1, COPG2IT1, CPT2, CSH1, CSH2, CSN3, CYP11A1, CYP11B1, CYP2D6, CYSLTR1, DAGLA, DENND2D, DGKG, DHRS7, DLGAP2, DNAH3, DNAJC28, DNAJC4, DNASE2B, DRD2, DSCR4,
DSPP, E2F4, EDA, EDEM3, EML4, ENTPD3, EPM2A, EPOR, ERC1, ETV3, FAM76A, FCGR1A, FCGR2B, FETUB, FKBP5, FKSG49, FMNL1, FUT5, GABRA4, GABRB1, GARNL3, GCKR, GFM1, GHRHR, GLYR1,
GNAT2, GNB3, GOLGA8G, GPR173, GPR3, GRID2, GRIK3, GRIP1, GRM3, H2AC18, H2BC15, H2BC21, H3C12, H4C1, H4C4, HCG4B, HECW1, HES1, HIF1A, HNRNPA3P1, HRH4, HS3ST2, HTR4, HTR7, ICOSLG,
IFNB1, IFT22, IGHG1, IGHMBP2, IL17RA, IL4R, ILRUN, INE1, INO80D, INSRR, IQCH, KCNA1, KCNC1, KCNJ14, KCNJ5, KCNQ1DN, KIAA1661, KIF25, KIR2DS3, KRTAP5-9, LINC00588, LINC00652, LLGL1, LOC100127886, LOC100130354,
LOC100507164, LOC729164, LRRC40, LRRC42, LYRM9, MAGOH2P, MAML3, MAMLD1, MAP3K20, MATR3, MAX, MBD1, METTL2B, MGC13053, MICOS10P1, MID2, MIF, MINDY2, MIR600HG, MKNK1, MLNR, MTCL2, MTMR10, NCAPH2, NEUROG3,
NGRN, NOVA2, NOX3, NPAP1, NPHP1, NR1I3, NR5A1, NR5A2, NR6A1, NSUN7, NXPH4, OPN1SW, OPRL1, OR10J1, OR2B6, OR2H1, OR2W1, OR6A2, OR7A10, OR7C1, OS9, PACS1, PAPPA2, PARVA, PCDH11X,
PDE5A, PDGFRA, PDPR, PEX5L, PHIP, PLA2G4A, PLA2R1, PMM2, POLR1G, POLR2J4, POU3F4, PPBPP2, PPP2R3B, PRDM5, PRKCE, PRO2964, PSG7, PSMC5, PSMF1, PTGDR2, PTH, PTPRB, PTTG2, QTMAN, RAB40A,
RAB6B, RAPGEFL1, RASGRF1, RBM6, RGS6, RHO, RNF126, RORC, RPS28, RREB1, SARDH, SCN3B, SEMA3D, SEMA6D, SLC27A6, SLC28A2, SLC35A5, SLC7A10, SLC7A7, SMAD5-AS1, SMARCD2, SMG6, SORL1, SP4, SPTBN5,
SRPK2, STK38, STXBP5L, SYT12, SYT2, TAC3, TAF13, TAS2R14, TAS2R8, TBX1, TEX13B, TEX41, TFDP3, THAP9, TMEM161A, TMEM186, TMEM94, TMSB4Y, TNNI3K, TRA2A, TRIM52, TRPC3, TRPM6, TSHZ2, TTC27,
TTTY2, UBA6, UBXN2B, UEVLD, USP29, USP53, VENTX, VENTXP1, VPS54, WDR41, WDR55, XCR1, ZMYM6, ZMYND11, ZNF221, ZNF391, ZNF407, ZNF43, ZNF506, ZNF549, ZNF674, ZNF682, ZNF701, ZNF816, ZSCAN9

Down-regulated or lower (300):
ABCB8, ABCB9, ACTMAP, ADAMTS3, ADAR, AEN, ALOX12B, AMBRA1, ANKMY1, ANKRD2, APOBEC2, ARCN1, ARIH2, ARPC1B, ATP5PO, ATP8B3, ATXN2L, AURKB, AURKC, B4GALT6, BFSP1, BIN3-IT1, BIRC5, BMP8B, BMS1,
BRD7, BRMS1, BTNL8, C14orf93, CCDC106, CCDC57, CCDC85B, CCNF, CCNJ, CCT8L2, CD38, CEBPZ, CENPS, CEP85, CHAD, CHAF1B, CHEK2, CHRD, CIAO3, CLN6, CLPB, CLTB, CNNM3, CNOT1, COL4A6,
COPB1, COPB2, COQ8A, CPLX2, CRYGD, CTRB2, CYB561D2, CYB5B, CYP11B2, DAG1, DAPK3, DCAF1, DCP1A, DDB1, DENND1A, DFFA, DGUOK, DNAJB12, DNM1, DNM2, DOCK1, DOLPP1, DPAGT1, DPH2, DPM1,
DRD3, DRD4, DTX2, EDDM3A, EEF1G, EFHD2, EHMT1, EMD, ERAL1, ERCC3, ERCC6L, ERG28, EXOG, EXOSC2, EXOSC5, EXT2, EYA3, FASN, FASTKD2, FASTKD3, FBLN1, FBXO24, FBXO40, FNDC11, FZR1,
GABRG3, GALNT1, GJA9, GLP2R, GNAT1, GPBP1L1, GSTT1, GTF3C1, GZMM, HAUS4, HBS1L, HGC6.3, HLA-DRB6, HOXA5, HRC, HTRA2, IFT122, INHBA, INS, INTS13, INTS5, IRF3, ITGA10, KANK2, KCNK15,
KDM4A, KHDRBS1, KLRD1, KMT2A, KPNA3, LEPROTL1, LIM2, LMO7, LPAR6, LPCAT4, LRP10, LRRC41, MALT1, MBNL1, MCM7, MED23, MED6, MEF2D, MFAP2, MFN1, MGST2, MIOS, MIR622, MKRN3, MPIG6B,
MTF1, MTNR1B, NAA11, NAA35, NDUFAF3, NDUFB5, NDUFB7, NDUFS1, NIN, NINJ2, NKX6-1, NMRK2, NOL11, NOSIP, NRF1, NRG1, NUP188, NUP37, NUP98, OAZ1, OLFML3, OR2F1, OTUD7B, OXCT2, P3H4,
PANK4, PCYT2, PDCD6, PDE3A, PDE3B, PDHA1, PF4V1, PGK2, PIGQ, PIK3R4, PLD1, PLEKHM1, PNLIP, POLR2B, PPIEL, PPP2R5A, PRKACG, PRKD1, PRPSAP1, PRRX2, PSMA6, PSMB1, PSMB5, PSMB8, PSRC1,
PUS1, QDPR, RAB3D, RAD23A, REST, RHBDD3, RMND5A, RNPEPL1, ROPN1B, RPL23, RPL23AP53, RPL26L1, RPL37, RPN1, RPP38, RPRD2, RPS3, RPS6, RRP8, RTN4, S100PBP, SAA3P, SAP30, SARS2, SBNO1,
SCFD1, SCNN1D, SCT, SEC61A1, SF3B3, SFT2D2, SGCA, SGCE, SGPP1, SH3BGRL3, SH3BP1, SKIC2, SLC14A2, SLC15A3, SLC22A11, SLC38A2, SLC4A5, SLC7A5, SLCO1B3, SMAGP, SMARCC1, SMURF1, SNAPC5, SNRPG, SNX6,
SPATA31C2, SPEF1, SPHK1, SPHK2, SPTAN1, SPTBN2, SPTBN4, SQSTM1, SRRM1, SSH1, SSNA1, STAU1, TARBP1, TARBP2, TBC1D10B, TBCD, TBL1X, TCEAL9, TIAL1, TMEM134, TMEM185B, TMF1, TMSB10, TNFRSF1A, TNFRSF21,
TRAF2, TRBC2, TRPM8, TSEN34, TSKS, TSLIG3A, TTC28, TUBA1B, TUBA1C, TUBB, TUFM, TYW1, UPF1, USP32, VCPKMT, VIM, ZBED4, ZDHHC24, ZDHHC7, ZEB1, ZNF3, ZNF41, ZNF484, ZNHIT2, ZSCAN5A

Gene list: KCNJ11 knockdown 96h A375
